Set: Sarcoma-Associated Fine-Tunes Manipulating Quality GSE144747 3
Species: Homo sapiens
Database: Enrichr library RNAseq Automatic GEO Signatures Human
Study: GSE144747
Set type: genes differentially expressed between conditions of a GEO RNA-seq study

Up-regulated or higher (250):
CRIPAK, KIF28P, RIGI, VXN, TRIM21, ID2, H4C9, MUC13, C22orf39, MYH15, CXCL2, PARP9, THBS2, IL1B, ZNF623, ADAMTS1, SYPL1, MAP7D2, IFI6, AURKAP1, COL3A1, IFI44L, SAMHD1, SERPINB9, OAS2,
KLF7, ENPP2, ANKRD10, FBXL17, PI15, CASQ1, CALCR, HHLA1, CEACAM1, ELMOD1, OLFML2B, H4C15, HOXC8, COL21A1, MTHFD2L, IL20RB, TMEM200B, APOB, DGKI, TRIM55, CTAGE4, DDAH1, MMP20, TPTE2, COL24A1,
CAPN6, ABCD2, PEX39, ANGPTL5, FAP, H2BC11, SYN2, RP1-152L7.5, CHST11, FCGR1A, ZNF706, IL6, HYDIN2, H1-2, MYOM1, PCSK6, C6orf120, ERLIN1, CHRNA3, C11orf71, IFIT2, CTAGE8, H2BC6, SERPINB2, CYP1B1,
EGR1, SLC26A4, CTD-2262B20.1, RP5-1099D15.1, MAP3K7CL, ADAMTS5, PLPP6, TMEM62, HOXC6, USP18, GBP1, UBL3, UNC5B, MMP1, MYO1G, USP40, PCF11, PLAUR, LGR5, KDM1B, H2BC21, TRPC1, PECAM1, TGM4, IL6R,
SMG1P7, OAS1, LIPH, H2BC8, RP1-131F15.2, EPSTI1, CFH, H4C8, TMTC2, UGT8, EMC3-AS1, ADTRP, CTNND1, TRIM43, FYB1, PLAU, STXBP6, TEX14, H2BC12, DTX3L, IFI44, KIAA1210, ARHGEF2, PIK3R3, SCUBE2,
CFTR, SLC41A1, IFIT1, POLN, C5AR1, PA2G4P4, TCHH, SP1, ESRP2, H2AC11, S1PR1, HBEGF, CCL20, H2BC9, AC000077.2, RGMB, C9orf43, FOSL1, PTPRR, FBXO32, BTG2, ZBTB1, MYH3, KLHL31, TP63,
FOXL1, BIRC3, SHOC1, HNRNPA1P16, CXCL5, NLRP3, HOXB8, GEM, CPM, COL4A3, CTC-281F24.3, ITGAM, SPRED3, KLK7, EMP1, POU2F2, APOL6, OR2B6, QRICH2, H2BC19P, CACNA1E, PLSCR1, AXL, H4C5, DRAM1,
ATF3, CAMK1D, F5, PLEKHG1, MCF2, LASP1NB, MPP4, VAMP1, IL32, H2AC6, LRRK1, LRRC66, PARP14, OAS3, AMY2B, IFIH1, RBM47, ZSWIM2, UCP3, ZNF546, TRIM52, KLRC1, WNT3, MARCHF4, BCL6,
CPEB2, CYP2C9, SLAMF8, CARINH, HOXB2, H3C8, UNC13A, SAMD9, LRRC8A, EML6, ADCY10, FUCA1, SLC1A3, STK31, DYNLT2, H3C10, NR4A2, AGBL2, TNFRSF10D, BCAS1, CRYBG1, IRAK2, DLG2, AC138517.4, IL1A,
ADAM12, RP11-496H1.1, TMC5, NXPE2, PIGW, TTC32, RAPGEF5, IFIT3, UBD, TGIF1, F8, MAN1A1, GABRP, TSPAN12, STOM, RP11-89K11.1, RAPGEF4, CDK5R1, CXCL8, TNFAIP3, EID2B, CYP2C19, ZNFX1, FGFBP3, TSPYL4

Down-regulated or lower (250):
AARS1, ABC13-47488600E17.1, ACSF2, ADAM28, ADGRF2P, AFAP1L1, AGAP1, AIMP2, AL513122.2, ALDH1L2, ALG8, APIP, APOL1, ARHGAP28, ARL4C, ASB9, ATP8B2, ATR, BAMBI, BBS2, BCKDHB, BCL2, BGN, BIVM, BIVM-ERCC5,
BMP6, BNIP3, BNIP3P1, C1QTNF5, C2CD4A, C3orf18, CAND1, CAP2, CCDC92, CCNB2, CD24, CDCA7, CDH16, CDK18, CDK19, CEP68, CERK, CGNL1, CHCHD4, CHRM4, CHST12, CIMAP1D, CNDP2, CNOT11, COQ5,
COQ9, DAPK1, DECR1, DEMA1, DGKA, DHRSX, DHTKD1, DNAJA3, DNAJC13, DOP1B, DPY19L3, EGFLAM, EGFR, EIF4A3, ELFN1, EP400, EPAS1, F3, FAF2, FAM117A, FAM131C, FAM163A, FAM220A, FAM81A, FAM86EP,
FAM86JP, FBXW8, FECH, FLOT2, GCNA, GCNT1, GINS1, GJA1, GK, GLCE, GLDC, GNG4, GNG7, GRAMD4, GRIN2D, GSTCD, GTF2IRD1, HAPLN1, HIKESHI, HK2, HNF1B, HOGA1, HPCAL4, IFT70A, IGFBP7,
IKZF1, IL17RD, IL18BP, IL22RA1, IMPA2, INPP4A, IPO9, KATNBL1, KCNH1, KCNIP1, KCTD21, KIAA1671, KIF24, KLHDC2, KPNA1, KRCC1, KYAT3, LDAH, LDLRAD2, LNPEP, LPCAT1, LRRC58, LYPD6, MAP2, MAVS,
METTL3, MOCOS, MRAS, MRI1, MRLN, MRPL16, MSRB1, MSX1, MTPN, MYEOV, MYOM2, NDUFB5, NEK6, NEMP2, NFE2, NGF, NIPSNAP1, NSDHL, NSMCE4A, OACYLP, OPN3, OR51E1, ORMDL2, OTUB2, P4HA1,
PAPOLA, PAQR8, PCDH15, PDCD6, PDE6B, PDE6D, PDK1, PERM1, PFKFB3, PFKP, PIK3CB, PLAGL1, PLEKHA2, PLIN2, POGLUT2, POU5F1, PPL, PPP1R3B, PPP2R1B, PRKCQ, PSAT1, PTPN3, PUS7, PXDNL, RAB40B,
RCOR1, RFK, RHNO1, RNASET2, RNF146, ROPN1L, RP11-140L24.4, RP4-539M6.19, RRP1B, RSPO3, RWDD2B, SAMD12, SCIN, SDHA, SDSL, SEMA5A, SETD3, SKIC8, SLC12A8, SLC25A17, SLC25A43, SLC26A2, SLC2A3, SMAP2, SNUPN,
SNX10, SORBS2, SP4, SPACA9, SPN, SRRT, SSR1, STARD7, STOX1, STYXL1, SULT4A1, TACC2, TAF15, TBC1D12, TBC1D22A, TBC1D5, TBL1X, TBX15, TCAF1, TEX2, TEX30, THRB, TIMELESS, TMEM169, TOP6BL,
TRIM5, TSNAX, TSPAN2, TULP3, UGT2A3, UNC5A, UQCC2, VLDLR, VPS39, WBP1L, WIPF1, XG, ZBTB44, ZDHHC13, ZDHHC22, ZFP90, ZIC1, ZMYM4, ZMYND11, ZNF609, ZNF627, ZNF678, ZNF786, ZRANB3, ZYG11B
